Organism: Homo sapiens
Source: Harmonizome dataset Carcinogenome Chemical Perturbation Carcinogenicity Signatures
Set type: small molecule perturbation
Association: gene-small molecule perturbation associations by differential expression of gene following small molecule perturbation
Measurement: gene expression by L1000 assay

Increased expression (47):
FAIM, STIMATE, LCN2, SQOR, LYN, NMU, PMAIP1, CYCS, GLOD4, PMM2, TENT4A, MEST, SMNDC1, BIRC2, UGDH, CCL2, ETS1, WDTC1, CEBPD, C2CD2, RAI14, RPRD1A, UBE2V2, TESK1, TEX10,
GPER1, CGRRF1, CCL3L3, RAP2A, TIMM8A, FASTKD5, NR1H2, DNMT3A, IMPA1, BTG3, TMEM50A, UBE2O, CLPX, LBR, SLC35A1, TOP2A, ERO1A, GNL2, GARRE1, NFIL3, NVL, TMPRSS6

Decreased expression (89):
ZNF586, MAPK13, SCAND1, CASP7, CNDP2, POLR2I, CBR1, DNAJA3, FABP5, ST6GALNAC2, GDF15, PCNA, KDM3A, LDHD, TRAP1, MAP7, ARID5B, CCNB2, USP6NL, GNAS, FIS1, CRTAP, RFC2, DHRS7, SLC35F2,
PSMD8, CCNB1, HEATR1, PPP2R5E, DERA, CAPNS1, TMEM147, HMG20B, SLC16A6, DNAJB6, CD58, WASHC4, ZNF134, TLE1, SLC35B1, ZNF304, YTHDF1, AZGP1, ZNF587B, VDAC1, RGS2, STAT1, RPS5, LOC124904942, TBCB,
FZD7, PRPF4, ZNF217, HYI, PACSIN1, CATSPER2, TSC22D4, ZIM3, POM121, CASQ2, GLTP, HMCES, DND1, STK32B, ELOB, CIAPIN1, UBE2M, POP7, VPREB1, TBXT, HOXA3, GLRX5, FHL2, DUSP13A, COX6B1,
ZMYND8, BUD23, ZNF419, MAP4, QPCT, ZNF761, ZNF587, ZNF548, RNF167, NPPA, SNRPC, MGLL, LOC128031832, PPP6C

Gene list: CRCGN011_HEPG2_24H:L02
hc yellow 4 20.0 um perturbation at 24 h in HEPG2 (Carcinogenome)
